Organism: Homo sapiens
Source: Enrichr library LINCS L1000 Chem Pert
Set type: genes differentially expressed after treatment with a drug or compound
Resource: https://clue.io/

Up-regulated or higher (114):
- SYNRG (synergin gamma)
- PHKB (phosphorylase kinase regulatory subunit beta)
- TAF4B (TATA-box binding protein associated factor 4b)
- TBC1D1 (TBC1 domain family member 1)
- CLU (clusterin)
- C11orf71 (chromosome 11 open reading frame 71)
- CACNA1I (calcium voltage-gated channel subunit alpha1 I)
- HLTF (helicase like transcription factor)
- NR0B1 (nuclear receptor subfamily 0 group B member 1)
- CRBN (cereblon)
- CEP68 (centrosomal protein 68)
- OGFRL1 (opioid growth factor receptor like 1)
- HBS1L (HBS1 like translational GTPase)
- INF2 (inverted formin 2)
- EIF5B (eukaryotic translation initiation factor 5B)
- EMC7 (ER membrane protein complex subunit 7)
- PAGR1 (PAXIP1 associated glutamate rich protein 1)
- CSH1 (chorionic somatomammotropin hormone 1)
- TAPBPL (TAP binding protein like)
- GAPDH (glyceraldehyde-3-phosphate dehydrogenase)
- ARHGAP28 (Rho GTPase activating protein 28)
- RASGRF1 (Ras protein specific guanine nucleotide releasing factor 1)
- IL16 (interleukin 16)
- NR0B2 (nuclear receptor subfamily 0 group B member 2)
- MAP2K7 (mitogen-activated protein kinase kinase 7)
- ATP1B2 (ATPase Na+/K+ transporting subunit beta 2)
- AGRN (agrin)
- FBXL12 (F-box and leucine rich repeat protein 12)
- CCHCR1 (coiled-coil alpha-helical rod protein 1)
- IGFBP1 (insulin like growth factor binding protein 1)
- CCDC59 (coiled-coil domain containing 59)
- DERA (deoxyribose-phosphate aldolase)
- ACO2 (aconitase 2)
- SHTN1 (shootin 1)
- RNF19B (ring finger protein 19B)
- APOA1 (apolipoprotein A1)
- CACNA1C (calcium voltage-gated channel subunit alpha1 C)
- CTRB2 (chymotrypsinogen B2)
- MIA2 (MIA SH3 domain ER export factor 2)
- GCFC2 (GC-rich sequence DNA-binding factor 2)
- OSM (oncostatin M)
- CASQ2 (calsequestrin 2)
- CBFA2T2 (CBFA2/RUNX1 partner transcriptional co-repressor 2)
- B4GALT4 (beta-1,4-galactosyltransferase 4)
- RASA3 (RAS p21 protein activator 3)
- CHML (CHM like Rab escort protein)
- GOLGA8A (golgin A8 family member A)
- ITGA2B (integrin subunit alpha 2b)
- AHNAK (AHNAK nucleoprotein)
- IFNA2 (interferon alpha 2)
- ANKRA2 (ankyrin repeat family A member 2)
- DPF2 (double PHD fingers 2)
- COPZ2 (coat protein complex I subunit zeta 2)
- ITPK1 (inositol-tetrakisphosphate 1-kinase)
- HLF (HLF transcription factor, PAR bZIP family member)
- CCNF (cyclin F)
- ZNF329 (zinc finger protein 329)
- UBE2C (ubiquitin conjugating enzyme E2 C)
- CCNC (cyclin C)
- BLNK (B cell linker)
- ARMC1 (armadillo repeat containing 1)
- GTF2E2 (general transcription factor IIE subunit 2)
- CLDND1 (claudin domain containing 1)
- ARMC6 (armadillo repeat containing 6)
- NPR2 (natriuretic peptide receptor 2)
- HUS1 (HUS1 checkpoint clamp component)
- CIAO3 (cytosolic iron-sulfur assembly component 3)
- KCNAB1 (potassium voltage-gated channel subfamily A regulatory beta subunit 1)
- EGFR (epidermal growth factor receptor)
- COIL (coilin)
- KRT4 (keratin 4)
- CEP76 (centrosomal protein 76)
- HESX1 (HESX homeobox 1)
- FERMT2 (FERM domain containing kindlin 2)
- NOL3 (nucleolar protein 3)
- ENSA (endosulfine alpha)
- ZNF148 (zinc finger protein 148)
- CD180 (CD180 molecule)
- ASB4 (ankyrin repeat and SOCS box containing 4)
- OLFML2B (olfactomedin like 2B)
- PGRMC1 (progesterone receptor membrane component 1)
- NCKAP1 (NCK associated protein 1)
- AURKA (aurora kinase A)
- ADH5 (alcohol dehydrogenase 5 (class III), chi polypeptide)
- ADRA1A (adrenoceptor alpha 1A)
- ETF1 (eukaryotic translation termination factor 1)
- ATOSB (atos homolog B)
- CCNA2 (cyclin A2)
- BRAP (BRCA1 associated protein)
- DYNC1LI2 (dynein cytoplasmic 1 light intermediate chain 2)
- DRD1 (dopamine receptor D1)
- HEXB (hexosaminidase subunit beta)
- FN1 (fibronectin 1)
- PRCP (prolylcarboxypeptidase)
- H4C4 (H4 clustered histone 4)
- CLDN7 (claudin 7)
- IMPG1 (interphotoreceptor matrix proteoglycan 1)
- CLEC10A (C-type lectin domain containing 10A)
- EHD2 (EH domain containing 2)
- NABP1 (nucleic acid binding protein 1)
- CALD1 (caldesmon 1)
- CDKL3 (cyclin dependent kinase like 3)
- EBF2 (EBF transcription factor 2)
- REG1CP (regenerating family member 1 gamma, pseudogene)
- PPP2R5D (protein phosphatase 2 regulatory subunit B'delta)
- DLEC1 (DLEC1 cilia and flagella associated protein)
- NEU2 (neuraminidase 2)
- NOP14-AS1 (NOP14 antisense RNA 1)
- CA12 (carbonic anhydrase 12)
- BLOC1S1 (biogenesis of lysosomal organelles complex 1 subunit 1)
- RENBP (renin binding protein)
- ING1 (inhibitor of growth family member 1)
- CALU (calumenin)
- ARID5B (AT-rich interaction domain 5B)

Down-regulated or lower (90):
ACOT7, ADIPOR2, ADM, ADNP, AMBN, ANK1, APOBR, APPBP2, ARF1, ARHGAP25, ATRX, BCL6, BDH2, CALB2, CALM1, CAPZB, CASP3, CCDC28A, CCDC28B, CD44, CD46, CDH6, CENPM, CKS2, CMKLR1,
CNOT6, CNOT7, COG4, COG7, COQ8A, CREBZF, CRY2, CSGALNACT2, CTAG2, CTSE, CTSS, CYB5R4, CYP1A1, DCT, DHRS9, DIAPH3, DLG5, DNAI1, DNAJC8, DRG1, EIF2B3, ELAVL1, EPB41L1, ERAP1, ETFB,
FAM120A, FAM131B, FAM13A, FAM50A, FAR2, FERMT2, FLOT1, FMO2, FOXF1, GABPB1, GAP43, GATA3, GRIN1, H3C8, HIVEP2, HPRT1, IL1B, INPP5D, IPO13, JADE2, LAGE3, MSH6, NOC2L, NPRL2, NRAS,
PLK1, PPP1R17, PSMB10, RASGRP2, RUVBL1, SCP2, SESN1, SGCB, SLITRK2, TFDP1, TRIB1, TSPAN3, UBE2A, UBR5, ZNF324

Gene list: CPC008 A375 6H-mls-0437446.0001-10.0
